Organism: Homo sapiens
Source: Enrichr library LINCS L1000 Chem Pert Consensus Sigs
Set type: genes differentially expressed after treatment with a drug or compound
Resource: https://maayanlab.cloud/sigcom-lincs/#/Download

Up-regulated or higher (247):
ACACA, ACD, ACKR1, ACKR3, ADGRG6, ADIPOQ, ADORA2B, AGPAT2, AHNAK2, AKAP12, ANOS1, APH1A, APPL2, ARHGEF4, ASNS, ATP7A, ATP9A, BAALC, BACE2, BANK1, BCAT1, BCL3, BICD1, BLVRB, C2CD5,
CALML3, CASD1, CBS, CD36, CD55, CD9, CDH2, CHAC1, CHI3L1, CHIC2, CHMP7, CHRDL1, CHST15, CIDEC, CLEC2B, CLGN, CLIC4, CNPY3, CRCT1, CRNN, CX3CL1, DDIT3, DDIT4, DEK, DHCR24,
DHCR7, DHX40, DLST, DNAJB1, DPYSL2, DPYSL3, DUOX2, EFNB2, EIF4EBP1, EIF5A, ELOVL5, EMP1, ENOPH1, EPHA2, EPN2, F2RL1, FABP4, FABP5, FABP7, FASN, FCGBP, FERMT2, FGFBP1, FHL1, FLG,
FN1, FOSL1, FOXD1, FSD1, FUT8, G0S2, GAL, GAP43, GDF15, GDI2, GEM, GFAP, GOLT1B, GPM6B, GSK3B, GTF2IRD1, GTPBP2, GULP1, HAMP, HERPUD1, HILPDA, HMGCS1, HMOX1, HNRNPH1, HSPA13,
HSPA5, HSPA6, HSPA8, HYOU1, IDI1, IER3, IFRD1, IFRD2, INHBB, INSIG1, IRAK1, JUND, KHDRBS3, KLK10, KLK11, KLK13, KRT1, L1CAM, LAPTM5, LASP1, LCN2, LDLR, LIF, LOXL2, LPL,
LRRN3, LYPD1, LYPLA1, LYZ, MAN1C1, MARCKS, MCL1, ME1, MICALL1, MINK1, MMD, MMP16, MRPL3, MRTFB, MSMO1, MTHFD2, MUC5AC, MUC5B, NAMPT, NDFIP1, NDRG4, NES, NMNAT2, NNMT, NPIPB3,
OSBPL10, PDE2A, PEG10, PFKFB3, PGK1, PHGDH, PHLDA1, PI3, PIM1, PIN1, PLA2G2A, PLBD1, PLP1, PLXNA1, PNMA2, PON2, PPP2R2B, PRDX2, PRKX, PTPRE, PTPRN2, PTPRZ1, PTX3, PXDC1, PXDN,
RAB5A, RBP4, RGS4, RHBDF2, RTN1, S100A8, SCD, SDCBP, SEL1L, SELENBP1, SELENOP, SERPINB5, SGCE, SGPL1, SLA, SLC1A3, SLC25A37, SLC2A1, SLC4A7, SLC7A11, SLC7A5, SLCO4A1, SMC1A, SNRPB, SNX7,
SORBS1, SOX9, SPOCK2, SPON2, SPRY2, SPRY4, SST, ST6GALNAC4, SUPV3L1, SYNM, TACC2, TCEA1, TFF2, TFPI, TGFBR2, TGM1, TIMP4, TLE1, TM4SF1, TMEM100, TMSB15A, TNFRSF10B, TNKS2, TNS3, TPM4,
TREM2, TRIB1, TRIM29, TSPAN13, TUBB2B, TWIST1, TXNDC9, UGCG, UPP1, VCAM1, VEZF1, VOPP1, VPREB1, VPS72, WDR7, WLS, XBP1, YME1L1, ZEB1, ZMIZ1, ZNF586, ZNF91

Down-regulated or lower (245):
PARM1, RSRP1, WNT5A, APOL1, HOXB2, CADPS2, RBKS, LDHB, BSCL2, STAR, FAS, COL3A1, PFDN5, TCEAL9, LSR, FXYD3, ATP5IF1, CYCS, ALDH8A1, ALDH1A1, GC, ITGA4, RXYLT1, PAK1, EPB41L3,
ACSM3, FXR1, LETMD1, ANK3, KLHL21, USP18, AGR2, PEG3, CRYM, STUB1, HSPA2, ACAT1, FAM216A, AGTPBP1, EFHD1, RIDA, SNRPD2, GALNT2, DEPTOR, SERPINA1, PRAME, SGK1, SNAI2, MT1E, ASRGL1,
RNASE6, RASA4, ISG15, GOLGA8A, ACTA2, GADD45A, SMYD3, PSTPIP2, EOGT, GMPR2, NBL1, NME4, EXT1, ANXA4, GNA14, FGF13, ITM2A, SHANK2, BIK, AHNAK, AOX1, STK26, MNAT1, MMP1, EFHC2,
CXCL10, CSAD, IGFBP2, OSR2, KYNU, C4BPA, GATA2, HLA-DQA1, RGS2, APOBEC3B, JCHAIN, ESD, GSTP1, MPZL2, NT5E, CLEC11A, FNBP1, ALB, GABRP, APOBEC3G, PLA1A, QPCT, VTCN1, TWSG1, PALLD,
TRIP6, RGS10, KCNJ2, MXRA5, TKTL1, SCGB1D2, SLC39A8, MS4A3, RPS26, ERLIN1, RMND5A, TMPRSS3, GMNN, CADM1, KMO, CAPN3, RNF128, POLR1C, IPO13, MAPK1IP1L, FOS, SERPINF1, PIEZO1, SAP18, UGT2B17,
KDM5D, CITED2, IFI44L, CKS2, LDB3, NID2, FGFR3, GATM, WFDC2, ADCY1, GSTA1, PIH1D1, SNAPC3, IDH2, NDUFB5, CFB, NEMP1, NDRG2, CCNG1, PUM1, GGH, TOX3, FGFR2, TENT5A, ACSL5,
MYB, COL5A2, DDX3Y, RPS6KA5, HSPA4, NEO1, NACC2, NRN1, RAB4A, TAF12, IDO1, RAB40B, SIDT2, MAST4, ARHGAP44, SEC62, EIF5B, GALC, GPNMB, HOXB7, PADI2, CDC42EP3, COL1A2, CPB1, HOXC10,
GAMT, INSR, POSTN, BRD2, MYLIP, LTF, TNFSF10, TESMIN, MET, NOSIP, RPS4Y1, QDPR, CCP110, CXCL9, POLR2I, EIF1AY, GMCL1, CLC, DYNC1I1, DMXL2, LGALS1, TSPYL5, SPINT2, FGF9, KCNJ15,
GADD45B, SERPINB2, SLC3A1, ENPP2, CHN2, CYP2E1, RPA2, TGFA, TUBB6, ACOT13, PSPC1, CSNK2A2, CFH, SKP2, ZNF281, MYL6B, FOLR1, SNAP25, OLFM1, SCGB2A1, ID1, CLNS1A, IFIT1, BLNK, ARL3,
PLAAT4, LMO2, GOLGA8H, SLC27A2, NME3, CENPU, SERPINI1, DMD, LY75, ZDHHC11, CES1, PDZK1, SERPINB9, KRT19, MAGEB2, EPHA4, ANXA6, CTSH, COL21A1, AKR7A2

Gene set: Amperozide
